# BRD-K87990216_Piretanide_VCAP_6.0_h_10.0_um

Organism: Homo sapiens
Source: Harmonizome dataset LINCS L1000 CMAP Signatures of Differentially Expressed Genes for Small Molecules
Set type: small molecule perturbation
Association: gene-small molecule associations by differential expression of gene following small molecule perturbation
Measurement: gene expression by L1000 assay

Increased expression (1):
SDC2

Decreased expression (10):
- PCDH9 (protocadherin 9)
- NFIB (nuclear factor I B)
- CD24 (CD24 molecule)
- NEBL (nebulette)
- CBR3 (carbonyl reductase 3)
- FABP5 (fatty acid binding protein 5)
- DHRS2 (dehydrogenase/reductase 2)
- S100P (S100 calcium binding protein P)
- CCND1 (cyclin D1)
- MOXD1 (monooxygenase DBH like 1)
